Organism: Homo sapiens
Source: Enrichr library LINCS L1000 Chem Pert
Set type: genes differentially expressed after treatment with a drug or compound
Resource: https://clue.io/

Up-regulated or higher (14):
CEP76, PTK2B, UBE2C, TBC1D1, PKLR, C2CD5, DMWD, MELK, ADH5, IGFBP1, DICER1, MNAT1, ERG, HSPH1

Down-regulated or lower (8):
ATRAID, CNIH1, FDFT1, HSPA13, KIF14, RAC2, TMCO1, ZNF862

Gene list: CPC012 A375 6H-mls-0425579.0001-10.0
